Set: Aged Astrocyte-Enriched Genes In Mouse Cortex PMID23954174
Species: Homo sapiens
Database: Enrichr library HDSigDB Human 2021
Study: PMID:23954174
Set type: gene signatures collected for Huntington's disease research
Resource: https://www.hdinhd.org/

Genes (356):
FOXO6, TAF1D, GBP1, PSMB9, EPHX1, KLF7, DDC, RPE65, NAT8, MT-ATP8, MBOAT2, BTG3, PPHLN1, COA6, EEF1A1P5, SLC6A8, TUT4, RHEB, PCDHB5, ECSCR, PLCD3, MAPT, PLS3, APOL3, SNRPC,
ZBTB38, PSG7, MT-ND2, TBX2, TNFAIP1, NDUFAF1, PMAIP1, DNASE1L2, FOXN3, TIPARP, HS3ST3B1, SWT1, CEACAM6, NCOA6, TRIM39, WAC, PPM1K, SERINC3, PEX14, ICOSLG, DGKA, BATF2, AMY1A, ZNF764, GFRA2,
PHF11, ZNF333, ANKHD1-EIF4EBP3, TCEAL9, SEC61A2, RNF215, MAP3K1, PRICKLE1, GTF2A2, MTERF4, MRS2, MOCOS, ITPR1, AKR1B10, RAP1B, BUD23, TXLNB, RAB11A, AMY1B, ABI1, ZFP36L1, CDKN1B, KPNA4, BRD4, RAB11FIP5,
SERTAD2, RPL17, RHOU, MAP3K2, PSMA4, CEACAM7, SERPINE2, MLYCD, ST8SIA4, ZSWIM9, AGFG1, SLC67A1, CHST8, RUFY2, FKBP7, SPACA6, SFPQ, RAPGEF5, MED23, TLK1, WDR37, MACF1, ATP5F1B, RBM15B, SPTAN1,
GBP4, COBLL1, CD2AP, ZNF638, PIK3C2A, GON4L, CEACAM1, CRIM1, CEACAM5, CYP2J2, DCUN1D4, RPS6, MRPS14, MTERF3, SETBP1, RIOK1, ATP1B2, ZRSR2P1, REC8, EXOC3L4, BCAN, TIMELESS, SIPA1L1, FGD4, RASSF1,
PDE12, SLC25A46, PYHIN1, RORA, DIAPH2, SDC3, ABCB1, CAPRIN1, CD34, LTBR, CBX6, BFAR, KCTD11, EP400, AGO1, TTC23, ZNHIT3, ARID1A, NAE1, TMTC2, NAT8B, GORASP1, ABHD6, KLHL18, TBC1D2,
RMI1, IRGM, RAP1BL, POGLUT2, AP4S1, PLA2G4A, SESN1, RIN2, MICAL2, GTPBP4, POLR1E, CC2D2A, PDS5A, SEC24B, PSMB10, ZCRB1, EEF1A1, AKR1B15, OTUD4, MCEE, EFEMP1, XPO1, XXYLT1, RPS6KB1, PPP1R12A,
NRP1, KLF6, NKD2, NKTR, MAEA, APOL2, GCLM, DDX55, NDUFV2, PARP10, NECAP1, GNPNAT1, THSD7A, VTN, PSG9, JAK2, SLC35G2, PFDN1, GBP2, PPIL1, HS3ST3A1, GEMIN4, ATF5, CWC22, RPL5,
ST3GAL6, AMY1C, PPP3CB, TNS2, CPEB3, ELF1, RPS2, TPR, PSG8, PISD, TSG101, HNRNPA2B1, NSMCE2, DKK3, ATAD2B, OAS2, SEC61A1, GOPC, CS, ARHGDIB, MBD6, TLR3, FAM171A1, TPSAB1, LYPLA1,
PSME2, FOXP1, MRPL32, ABCB4, SLCO1C1, UBE2B, THRA, ZFPM1, TARS2, NAT10, FHDC1, GCA, PPCS, RMDN1, PARP4, AKAP8, SERPINB6, APOL1, CD80, INAFM1, APOL4, BIN1, AASDHPPT, COMMD1, MYO1C,
RBM12B, TMED5, KTN1, YY1, UBN2, ZNF653, MRPS35, TOR2A, HBS1L, UBE2K, ALPL, CFH, ZC3H8, ZNF281, SELENOP, GNL3, HFE, TBKBP1, GRAMD1A, BAHD1, ANXA11, PARP14, SERBP1, IKZF5, ZC3H7A,
ESR2, EXTL3, DCLRE1C, FES, CTTNBP2NL, CDC42, ARID5A, ITPR3, DCAF13, DHX15, B2M, ZNF670, KDM5A, CETN3, PNPLA2, PSG3, LIMS2, GTF2F1, CNOT12, FPGT, PHF14, NR1D2, CHD2, EVA1C, AMY2B,
CWC15, IL6R, ACOT9, S100A10, SMIM31, TPSB2, ECI2, ANKHD1, MYDGF, ITSN2, SPRY1, ASAP1, ZNF136, CRLF2, DYNLT3, GBP3, SCARB1, RYBP, ZRSR2, DDRGK1, ANXA3, PAPOLA, B3GNT2, PSG1, IL27,
BAZ2A, PSG4, SRP19, MNDA, GAS5, IFIH1, BMS1, AMY2A, PSG6, BIRC2, CD82, COPZ2, TLE3, GULP1, GBP7, CP, SIPA1, RIC8A, ATP1A1, TAB2, ACSL3, PSMA6, FMNL3, FTSJ1, AMD1,
YY1AP1, ABHD14B, EPRS1, SEMA7A, DNASE2, FMR1
